CPC006 PL21 6H-rottlerin ncgc00025228-11-9.68
Homo sapiens, Enrichr library LINCS L1000 Chem Pert

Set type: genes differentially expressed after treatment with a drug or compound
Resource: https://clue.io/

Up-regulated or higher (86):
ABCC6, ABI2, ACLY, ACOT9, ADCYAP1, ADH5, AGPAT1, ALDH1A2, ALMS1, ANP32A, ANXA2P1, ANXA2P2, APEH, ARIH1, ASRGL1, BCAT2, BTF3P11, C2CD5, CASP1, CBLL1, CCL18, CCL25, CCNC, CCND2, CDADC1,
CDC14B, CDH3, CDH6, CDHR1, CDK10, CFH, CHML, CHRNG, CLN5, COL8A2, COPS8, COPZ1, CREB1, DECR2, DHCR7, DHRS12, DKK3, DLGAP2, DOCK6, DPM2, DPT, EI24, ENPP1, EPOR, FBXL12,
FBXO9, GRID2, GRM4, H2BC4, HDC, HERC6, HIGD1B, HTR3A, HUS1, INPP5D, ITGA8, JUN, KRT16, LAMC3, MAOB, MVB12B, NARS1, NPAS2, NQO2, ODR4, OGT, P4HA2, PGRMC1, PIK3R4, PPP2R5D,
PTPRJ, RAD50, RBM15B, RFC2, SHB, SOX4, TRIB3, TRIM13, WASHC3, XK, XPNPEP2

Down-regulated or lower (47):
ACAA1 ALDH18A1 ANK2 ARL6IP1 ASAH1 ATP8B4 BRCA2 CCL11 CCL18 CCL5 CCND3 CELA2B CENPC CHMP6 COMT CRISP3 CRK CRYZL1 CYLD CYP2A7P1 DNAJC9 DYNLL1 EED EGFL6 EGOT
EHMT1 EML3 ENPP4 FBXO5 HDLBP HFE HSPH1 HTR5A IDH3B IL13RA1 KLHL21 LHX1 MELK MLN NCK2 NMT1 OLFML2B PTK2 RGS10 RPL39L XBP1 ZNF669
